Organism: Homo sapiens
Source: Harmonizome dataset CM4AI KOLF21J CRISPRi Gene Perturbation Atlas
Set type: gene perturbation
Association: gene-gene perturbation associations by differential expression of gene A following perturbation of gene B
Measurement: gene expression by RNA-seq

Increased expression (300):
SLC52A1, IZUMO3, NLRP1, FMO2, GFRA1, ACTL10, GLRB, VILL, APOBEC2, CYP4A11, ASB18, MORN3, FGFR3, USP50, STAT4, SRPK2, C1QTNF1, SMPDL3A, TRIM58, EQTN, SPMIP3, COL12A1, MYO7A, TGM2, SPX,
HMX2, NWD1, UPP2, SLX1B, C17orf100, TIMD4, TMC2, TLR4, BRICD5, ANKRD7, CRYGB, PABPC1L2B, B3GNT9, B3GNT4, CAMSAP2, S100A2, TECTA, PCDHGA12, SH3TC2, IL17C, PGLYRP1, AOC1, BAZ2A, PSTPIP1, SGK2,
CD34, PADI2, ADAMTS18, IL1R1, CHTF8, CYGB, EBI3, OOSP1, ST8SIA4, BTBD16, TMEM88, DLX4, PIGZ, ZNF503, CDH5, ZC3H11C, ALOX15, DNMT3L, OR2A2, PLIN1, TMEM229B, TRIM15, SLC5A8, ASB15, DNAJC5G,
LOX, SMOC1, SIX2, SLC6A18, OVGP1, ENPP3, LURAP1L, PDE6A, BTN3A3, CXXC4, RAB44, TRPV1, TRPV5, FCGR2A, CKM, PTGER4, TDRD7, IDO2, KHDC3L, EHBP1L1, CXCL5, FBLN7, FAM86B2, OR2B6, CAPN11,
CCNB2, ZBTB42, IFIT2, CFAP99, MAGEB1, IRF4, RPE65, NPIPB9, PIK3R6, CRYZL2P-SEC16B, PROK2, PCDHA11, TEX12, CRACDL, FLACC1, SMTNL1, IGSF6, CRYBA1, RBM20, SLC49A3, TEX55, CEP112, THBD, HUS1B, ALDH3B1,
HSD17B2, EPGN, GABRR2, COX6A2, C22orf42, PCDHGA2, MARCHF10, CLEC18C, MS4A2, HTR1B, FYB2, CLUL1, TSPAN11, FAIM2, SPATA16, EXD1, SERPINB6, CFAP97D2, PPP1R27, FBXO15, PATL2, THSD8, ADAP1, DNAAF19, B4GALNT1,
OR14J1, ATP10B, HSD11B1, MOG, MOS, CDH26, MYH7B, NYX, GREP1, RAMACL, GOLGA8R, CPO, UBE2QL1, BATF2, AZIN2, APLNR, SHOX2, NUTM2B, MYZAP, IGFBP3, NIM1K, PCED1A, CNBD2, TTYH2, NCR3LG1,
RASD1, SPTBN5, ZMYND12, KRT86, GAL3ST2, NRBP2, PIK3IP1, CRYBB3, DGCR6, RAD51AP2, LRRIQ3, DNA2, H3C1, CD80, HKDC1, TNNI3K, TREH, TRPM2, ATP6V1G2, ACER1, KCNJ10, GPR34, MLC1, LAT, CLCA4,
LMO3, CCBE1, RUMY4, ZDHHC17, CAMTA2, DUSP1, PNMA1, SPOP, GSTO2, ATP13A3, FOXD3, CALR3, FAM110D, LGALS14, RHBDF1, UBXN6, PGAP6, AASS, CUEDC2, EZH2, KIF11, RASGRF2, CALM3, NGF, LRRC23,
HDAC9, UBE4B, LRRC34, PKP2, APBA2, ERCC6L, MAPKAPK2, PIGU, THY1, ZNF528, GPC6, AGAP1, IGF2BP1, KIF3A, UBE2E3, SMYD3, RALGDS, ADA, PRPF18, BDH1, ATP5MG, AJUBA, KCNH5, SYNE4, DAD1,
TMEM44, RAB31, HADHA, NT5DC2, SMPD4, WFS1, PPP2R1A, MCFD2, ZNF621, CAMK2N2, BIRC5, DNTTIP1, TBL1XR1, GNPTAB, TUBB4A, ZNF354B, VGLL3, PDCD4, MEGF8, UBE2L3, CADM2, N4BP2, VPS29, CCNJL, TDRD3,
CADM1, PARPBP, NAA60, CCDC149, RRP36, ANKRD50, GNPNAT1, B4GALT1, DUSP6, C3orf62, LTB4R, IQUB, DNM2, FANK1, SLC15A3, TRAPPC12, FAM194C, IFIT3, SOX10, TNNT1, NEDD8, FLYWCH2, RCBTB1, PRAF2, ZNF830

Decreased expression (149):
RPS12 PROSER3 ZFPM2 AQP11 WNT2B FICD SNX33 SLC22A3 GCK ARMC3 ZNF746 IL15 CHSY1 SEC31B NECAB1 TTC39C GALNT17 RBM42 IBA57 LENG1 ROGDI SH2B2 ZBTB7B CRAMP1 SMIM10L2B
ZNF2 EIF1AD CPEB2 RPLP1 ZYG11A RAB10 TNFRSF10B IQCK PNMA6A H1-1 PRRG3 NUCLEOLIN PYCR2 LGALS3 PLXNA2 SLC2A4 RNASEL UPK3B SGMS2 NATD1 OPLAH KLHDC8B GLYCTK KRTDAP C1orf53
C1orf116 COL8A2 PTGER2 C16orf86 SERTAD1 IDUA ZNF449 TICAM1 CLIC2 CLIC5 TCTN2 AQP5 KLHDC8A ZNF624 SSC5D SFRP5 MDGA1 F13A1 DAPL1 ADGRF3 HLA-G TRIM3 RPS6KB1 DZANK1 SEC24D
VSTM4 DNMT3B PTPRZ1 GK5 WDR35 PAM16 PTMA SYNGR3 TUFM PTPRT PIN1 COL9A3 XDH TMEM35B DMC1 ETNK2 IL1RAP FGD4 HNRNPF ZNF384 SACK1G WDR91 MROH9 SH2D3C MAFK
PAQR5 FAM131A MMP23B GARS1 NUP205 CGREF1 APBA1 LSM6 ARPC1B ALG6 EIF2AK3 DNAI4 PALM3 AP3B2 RNFT2 GRK4 RPL28 MEF2B ANAPC10 B3GALT1 SFXN4 OLFML3 CTNNA2 CIAO2B LRRC4C
ZNF16 FGD6 SRBD1 ANKRD40 MARCHF6 TTLL6 ADCY1 HS3ST4 TMEM132A BMP7 DIP2B COLEC12 TRMT9B SYT6 UBP1 USP44 ZBTB7A SYP DGKA CYP11A1 LLPH UTF1 B3GALNT2 FHIP1B

Set: RAD21
RAD21 homolog (S. pombe). The protein encoded by this gene is highly similar to the gene product of Schizosaccharomyces pombe rad21, a gene involved in the repair of DNA double-strand breaks, as well as in chromatid cohesion during mitosis. This protein is a nuclear phospho-protein, which becomes hyperphosphorylated in cell cycle M phase. The highly regulated association of this protein with mitotic chromatin specifically at the centromere region suggests its role in sister chromatid cohesion in mitotic cells. [provided by RefSeq, Jul 2008] (NCBI Entrez Gene Database, 5885)
